Set: CPC001 VCAP 24H-sant-1-10.0
Species: Homo sapiens
Database: Enrichr library LINCS L1000 Chem Pert
Set type: genes differentially expressed after treatment with a drug or compound
Resource: https://clue.io/

Up-regulated or higher (11):
ALDH6A1, CDKN2D, GAR1, ADCY2, FMO2, ADAMTS2, GREM2, CCND3, NALF2, FUBP1, ATP6V0C

Down-regulated or lower (7):
CUL9 MVB12B AASS ZNF821 NOX4 KCNQ2 PAFAH1B3
